LGR4 knockdown 96h MCF7
Homo sapiens, Enrichr library L1000 Kinase and GPCR Perturbations

Set type: genes differentially expressed after knockdown, knockout, mutation or overexpression of the named gene
Resource: https://clue.io/

Up-regulated or higher (300):
KCNE2, SIRT3, GRM2, SLC4A10, STARD8, CLEC4M, EEF1D, CLDN15, CFAP45, KANSL3, FAABTP, GABPA, B3GALT1, CACNA1I, DIDO1, STAB2, RFX1, CEND1, CTNNBL1, MAP3K8, SLC22A14, CBX4, MEPE, CCDC85B, HOXD13,
NUBPL, LOC100131532, KLHL35, NAP1L1, ESR1, FAM76A, DLG4, TPT1, PCDH11Y, ZNF79, HSPBP1, OAS2, PDCD11, NELFCD, BRF1, ZNF287, KLHL28, SIGLEC5, BLVRB, NUP42, QTGAL, GPR12, RPS3A, SUSD4, PIAS2,
MVP, MBD1, HECW1, LAS1L, SLAMF1, CCL24, SRSF8, TXNDC15, HEYL, CHMP5, CCL13, GALT, SNX2, NEMF, CORT, LRRC19, EML3, CHAT, MEF2D, PYY2, ELL, KDM8, MACF1, BAIAP3, LMAN1L,
RPL35A, TMEM94, RPAP2, FAM13B, ZP2, RNF187, BICDL1, LPAL2, TRIM45, KSR1, OR11A1, F8, CHRNG, HSPB7, FGD2, TAPT1, SYNGR1, SSTR4, GRAMD1B, AKAP1, GSN-AS1, VWA7, PDE6H, DUS2, H2AC15,
MPI, URI1, GPR75, MED22, KHDC4, PACC1, RBFA, CLOCK, EEF1A1, LGALS14, RITA1, CHRNE, UBA7, NCAPH2, CCDC9, KCNJ5, SPTBN5, CACFD1, CARD9, KRT37, TTC38, HCG9, IFT57, MORC2, SCO2,
ARHGEF6, MBTPS1, MRPL24, PRDX2, CBX6, PNPLA3, ROPN1B, ZNF710, ZNF331, C9ORF38, NHERF4, HDAC6, BTN2A2, A4GNT, BMP3, MFF, BAZ2A, AGRP, MAP4K1, PRY, IDH3G, TUBA1C, YTHDF3, DHX15, NENF,
GDF5, IGLV4-60, BTN2A3P, TREX1, RSAD2, PLCG1, MREG, FLJ20712, DRICH1, DOT1L, DR1, CAMK1G, KRT19P2, ZBTB7B, CHODL, PDXDC1, ZSCAN32, PDHA1, MFSD11, MTRF1L, SNTG2, ST8SIA5, MST1L, DSCC1, WTAP,
IL11RA, YWHAB, PCDHGA1, RPGR, PCK2, NR5A1, SLC67A1-AS, SLC35E2B, TBX5, OSGEP, LOC100506571, LINC00260, IMMT, CD80, GJA5, CCDC51, UBE2D4, INE1, CADM3, DCC, MRAS, SLC7A5, UTP14A, PDYN, KIAA1614,
TRPM3, LOC440792, MYO7A, AURKC, CRHR1, ASPHD1, SETD4, HRH2, TMEM134, RAF1, ZNF335, PI4KB, IFT56, CD1C, TUB, PCDHGB5, PROZ, SIRT6, DPP6, GUCY2F, IL12A, CTRB2, SUZ12P1, EIF5, ERCC8,
RYR2, ANXA2P3, FSTL4, HCFC1, FBXW10B, CYC1, TMPRSS5, CFAP43, RGS12, IKZF4, HOXD9, CXXC1, NUDT9, KCNIP1, SAXO6, GJA9, EXTL1, ADARB2, KIF17, ADAMTS7, LOC257152, VEZT, TIMM22, PRMT7, VPS53,
ZC3H7B, HAND1, DLL3, SETDB1, DNAAF8, EDA, GJA8, CRADD, RPL5, SFI1, MKS1, SLC6A7, MASP1, PGK1, COA7, XPNPEP2, CLPS, WNT2B, CSNK1G3, MAP2K5, CFAP74, RPS19, ATP1B2, PKNOX2, CBFA2T3,
NCDN, PROP1, BRD7P3, ABCB8, MUTYH, TEDC2, BAGE, GFOD1, INS, CDHR2, COX7C, TTPAL, DAB1, ISOC1, RASGRP2, SYT12, CYP2A7P1, EEF1AKMT2, ZNF692, CACNG5, SNTB1, H2AC13, FUT5, ALPK1, CCDC71

Down-regulated or lower (300):
ABCA1, ACRV1, ACTR8, ADAM17, ADAM18, ADAM5, ADAT1, ADGRB3, ADGRV1, ADRB2, AFF2, AGK, AKIRIN2-AS1, ALDOAP2, ALKBH1, AMELX, AMFR, ANAPC1, ANXA2, ARHGAP26, ARHGEF12, ATG4B, ATP6V0A2, ATP6V1C1, ATP6V1D,
BTC, C9, CACNA2D1, CACNG1, CALCR, CASP5, CCDC15, CCDC93, CCL27, CD226, CDC25C, CDK5RAP3, CDK7, CDKAL1, CDKL1, CEBPZ, CENPI, CEP97, CER1, CHMP1A, CLASP2, CLDN5, CLEC1A, CLN8, CNOT4,
COL8A1, COQ4, CR1, CRTAM, CRYBA1, CTAGE1, CYLC1, CYP24A1, CYP2A13, CYP2B6, DAPK2, DDX19A, DHRS12, DIAPH3, DIO1, DMWD, DOP1A, DPEP1, DPEP3, DPP8, DUOX1, EDDM3A, EFR3B, EIF5A2, ELAC1,
EPHB2, ERAP2, ESD, FGF23, FOLH1, FOXE3, FZD5, GATAD1, GCM2, GDAP2, GMPR2, GNB1, GPR161, GTF2IRD1, GTF3C2, HDGFL3, HECTD4, HERC3, HIPK3, HJURP, HMGCS1, HNF4G, HRH4, HTR1D, IFNA10,
IFNA5, IL13, IL17A, IL1A, IL5, INTS11, ITGAV, ITGAX, ITGB5, ITGB8, KCNC3, KCNJ12, KCNV2, KDM3B, KDM4D, KIR3DS1, KIR3DX1, KLHL20, KLRC4, KRT7, KRTAP2-4, LHCGR, LIMD1, LINC00837, LMX1B,
LOC440434, LOC51145, LRCH3, LTBR, MAFK, MAGEB3, MAGEB4, MAK, MAN1A2, MAP3K9, MAP7D3, MBL1P, MBP, MCF2L2, MET, MFAP3, MIA2, MINAR1, MIR622, MKLN1, MOCS3, MROH9, MS4A5, MSH6, MTCL2,
MVD, MYEF2, MYH3, NAG18, NAGK, NANOG, NCOA3, NF1, NFKBIA, NFYA, NOL9, NPAS2, NPAT, NPHP4, NPY2R, NUDT7, NUP62CL, NUS1P3, OGFOD3, OPN1SW, OPRM1, OR2B2, OR3A2, OSGIN2, OTULINL,
PADI4, PAK2, PARVB, PAXBP1, PBOV1, PBRM1, PCDHA3, PCDHGB6, PCYT1A, PDE1C, PHF1, PHLDA2, PIK3R4, PIKFYVE, PKN1, PLEKHA1, PLLP, PLOD3, POLR2C, PPEF2, PPWD1, PRO2012, PRPS1L1, PSMB6, PTENP1,
PTPN12, PTPN21, PTPRJ, PURG, PUS7, RAB9BP1, RAD23A, RANBP10, RARS2, RBBP9, RETN, RFX3, RGP1, RIPOR1, RP2, RPE65, RRAGB, RUFY1, RWDD2A, SEC14L4, SEMA3F, SENP2, SGMS1, SIRPB1, SLC10A1,
SLC15A1, SLC25A30, SLC25A31, SLC25A40, SLC26A4, SLC33A1, SLC35C1, SLC35F6, SLC37A4, SLC44A1, SLC5A6, SLC67A2, SLC6A2, SMAD4, SMIM2, SMPD1, SNAP91, SNRPN, SOX30, SPATA31C2, SPRING1, SSX3, ST20, STMN2, TAS2R8,
TBC1D1, TCF3, TEX41, TIGD6, TIPARP, TLE1, TMEM115, TMEM144, TMEM214, TMPRSS3, TNN, TRIM33, TRIM48, TRIP11, TRPV1, TSBP1, TSC2, TSPAN2, TTBK2, TTI1, TUBA8, TUBB6, TYMS, TYRO3, UBE2D1,
UBXN4, ULK4, USP49, UTP25, VAMP3, VDAC1, VENTXP1, VN1R1, VPS33B, WDCP, WDR70, XCR1, YY2, ZBBX, ZER1, ZFYVE21, ZFYVE26, ZKSCAN8, ZMYM2, ZNF157, ZNF200, ZNF223, ZNF286A, ZNF549, ZPR1P1
